LJP005 SKBR3 3H-GSK-1059615-3.33
Homo sapiens, Enrichr library LINCS L1000 Chem Pert

Set type: genes differentially expressed after treatment with a drug or compound
Resource: https://clue.io/

Up-regulated or higher (46):
NEFL, SCGB2A1, XIST, PYCARD, BTG2, GARRE1, DDIT4, MT1G, CDK14, HK2, HCAR3, PNMA8A, TIAM1, ANK3, TSC22D3, VAV3, SLC39A6, SGK1, MT1M, MYLIP, IGF1, FOXO3, MT1X, MT1E, MT1HL1,
H2BC8, MT1H, VTCN1, ADRB2, TBC1D9, LOC100505650, GALNT12, KAT6B, SOX17, DUSP2, SMC1A, MT2A, PRNP, TTC3, AQP9, KCTD12, TSC22D1, CHI3L1, MT1F, WIF1, KDM3A

Down-regulated or lower (39):
AGT, ANXA2P2, AP2B1, BEX3, CDC25A, CEACAM5, CEACAM6, DCK, DDA1, FCGBP, FDFT1, FHL2, GABPB1, GATM, GUCY1A1, H4C3, HOMER3, ID1, IGHM, JPT1, KRT6B, LAMC2, LAPTM4B, LCN2, MGP,
NDN, NPY1R, PRSS2, RRS1, S100A10, S100A2, SDC2, SERPINB1, SERPINB5, SPATS2L, SPRR1A, SPRR3, TPBG, TUBB2A
